CPC017 HT29 6H-niguldipine-10.0
Homo sapiens, Enrichr library LINCS L1000 Chem Pert

Set type: genes differentially expressed after treatment with a drug or compound
Resource: https://clue.io/

Up-regulated or higher (32):
CYP2W1, NRP1, HSPH1, PPP1R14B, NUP188, DICER1, TAOK2, HSP90B1, CBFA2T2, ITGA8, EIF5A, ACTL7A, CLPX, HNRNPA3, CLEC7A, SMYD3, FRMPD1, BATF, NOTCH1, CASP1, PHGDH, CCL25, ABR, DSG2, C5,
MELK, EZH1, SMC1A, TLCD3A, STAT1, FAM149B1, ADH5

Down-regulated or lower (5):
- NPBWR2 (neuropeptides B and W receptor 2)
- CHML (CHM like Rab escort protein)
- ALDH18A1 (aldehyde dehydrogenase 18 family member A1)
- HHLA1 (HHLA1 neighbor of OC90)
- CREB3L1 (cAMP responsive element binding protein 3 like 1)
